# CPC014 HA1E 6H-BRD-K83972459-10.0

Organism: Homo sapiens
Source: Enrichr library LINCS L1000 Chem Pert
Set type: genes differentially expressed after treatment with a drug or compound
Resource: https://clue.io/

Up-regulated or higher (46):
- ANK2 (ankyrin 2)
- ANKRD12 (ankyrin repeat domain 12)
- ARFGAP1 (ARF GTPase activating protein 1)
- AURKA (aurora kinase A)
- C5 (complement C5)
- CCND2 (cyclin D2)
- CCT6A (chaperonin containing TCP1 subunit 6A)
- CD81 (CD81 molecule)
- CDC14B (cell division cycle 14B)
- CUL5 (cullin 5)
- DCAF11 (DDB1 and CUL4 associated factor 11)
- DCLK1 (doublecortin like kinase 1)
- DNAH3 (dynein axonemal heavy chain 3)
- DNAJC6 (DnaJ heat shock protein family (Hsp40) member C6)
- DPYD (dihydropyrimidine dehydrogenase)
- EDA (ectodysplasin A)
- EI24 (EI24 autophagy associated transmembrane protein)
- EP300 (EP300 lysine acetyltransferase)
- ERG28 (ergosterol biosynthesis 28 homolog)
- FBXL12 (F-box and leucine rich repeat protein 12)
- GABBR2 (gamma-aminobutyric acid type B receptor subunit 2)
- HEMK1 (HemK methyltransferase 1, mitochondrial release factors N(5)-glutamine)
- KAT7 (lysine acetyltransferase 7)
- MEAK7 (MTOR associated protein MEAK7)
- NOTCH1 (notch receptor 1)
- NPHS1 (NPHS1 adhesion molecule, nephrin)
- NRIP3 (nuclear receptor interacting protein 3)
- PLPBP (pyridoxal phosphate binding protein)
- PLSCR2 (phospholipid scramblase 2)
- PLXNA1 (plexin A1)
- PPP1R14B (protein phosphatase 1 regulatory inhibitor subunit 14B)
- PRY (PTPN13 like Y-linked)
- PTBP2 (polypyrimidine tract binding protein 2)
- PUM2 (pumilio RNA binding family member 2)
- RETREG2 (reticulophagy regulator family member 2)
- RFPL2 (ret finger protein like 2)
- RFX1 (regulatory factor X1)
- SERPINB3 (serpin family B member 3)
- SLC29A1 (solute carrier family 29 member 1 (Augustine blood group))
- SLC30A10 (solute carrier family 30 member 10)
- SRPK3 (SRSF protein kinase 3)
- TAX1BP1 (Tax1 binding protein 1)
- UBE2C (ubiquitin conjugating enzyme E2 C)
- WASHC3 (WASH complex subunit 3)
- ZNF839 (zinc finger protein 839)
- ZP2 (zona pellucida glycoprotein 2)

Down-regulated or lower (33):
CLEC4M, CCL5, IARS2, GGA1, CYP1A1, PAX8, GNPDA1, GATA3, BECN1, TBP, MTHFR, ZNF148, CPE, TSKU, NALF2, IGF2R, DDIT4, SH3BP5, BPHL, AIMP2, AMIGO2, ACSF2, GABRR2, BCR, RAB21,
DRAM1, ANXA11, PARP2, PPP2R3C, CBX8, GAPDH, ATP2A3, PCLAF
